SH3BGRL2
Homo sapiens, CM4AI KOLF21J CRISPRi Gene Perturbation Atlas, Harmonizome

Up-regulated genes (254):
RLBP1, ARRDC4, RNF144B, MRPL18, DAPP1, TMEM191C, SLC10A3, VN1R1, HSD3B1, CFAP54, MTMR11, USP39, ZNF331, C9orf78, SLITRK1, GIPC3, RPS15, PAGE2B, AURKA, TJAP1, PRRT1B, VPS37D, IL6, LCT, CSTA,
LOXHD1, LANCL2, CACNG1, NGB, TNFAIP6, KLC2, NAMPT, RSPH10B2, ST3GAL5, CMPK2, PEAR1, TNFRSF13B, CHMP4A, CHRM1, TNFSF8, CCDC83, PGM2, TOMM20L, CXCR5, TMPRSS5, SLC22A14, ECE2, CALCRL, SPATA45, SPATS1,
PLEKHA3, GPRC6A, PARP11, OTP, KCNK7, GFAP, LACTBL1, RXFP1, PTPN7, TXNDC11, PLET1, KCNK17, CXCR2, CCDC78, CPLANE2, RNF40, S1PR5, DLK1, TMEM225B, SPTSSA, LPA, SORBS3, OR2B11, MLIP, NDST4,
ZNF22, CTCF, HBM, GLT8D1, MNDA, UCMA, CRYBA4, HCK, CSDC2, GAPDHS, NSG2, TRHR, CARD9, JAGN1, CBX8, LSM4, LRTM3, XKRX, KRT86, ZRANB3, FGD1, CFAP53, ZNF24, TPTE2, OPRM1,
PRDM14, C2orf72, TRPC5OS, KLHL30, SLC44A3, PLEKHN1, HECTD4, ATP5PO, TEX12, TNFSF4, C17orf113, DLK2, PLIN4, TAT, TLR8, MST1R, RMI1, H2BC3, GOLGA6L4, FRMPD1, PTK6, IDE, SLC1A7, COPB1, GOT1,
HRH4, WTAP, EPHA5, PAM16, DIPK1C, KCNIP2, ELOVL1, TDRD9, MARCOL, CYSLTR1, PCDHA13, BPI, PPTC7, LMNTD2, SCYL3, CORT, PRG2, IGFBP3, NECTIN4, MCRIP1, ATP5PF, DUS1L, PCDHB10, CFAP119, AWAT1,
DNAH10, SLC35G5, FBXO2, DUXB, ZPBP, CRYZL2P-SEC16B, API5, FMOD, DYNLT5, DRD2, C6orf118, TMEM196, ANGPTL3, SLC30A2, KCTD21, CHRNB4, RELN, SSTR1, SCN3B, CD247, PDE11A, DRC5, GAD2, PCDHGA3, EVPLL,
RIPPLY2, SREBF1, TBX1, ADRA1A, RASA4, ERVW-1, GDPD3, KIF12, LGALS7B, RAMP3, OR56A3, DNAAF19, RSAD1, FLI1, SCN10A, TACO1, LCN12, FSHR, ZNF718, TSPAN16, FXYD2, GNAT3, TNFRSF6B, TIE1, ZNF816,
SULT1A3, MED19, FAM153A, SLC37A3, NR4A3, ADAP2, NFAM1, NME2, DEGS2, PLCD4, RSPH10B, PSMB5, ADGRG7, FBP2, TEX101, NAPSA, LAMB4, IGIP, CPA2, SERPINI2, TPPP, CELF6, ZNF831, CD38, UBP1,
OR52A5, FEM1A, TERF1, SDSL, CDHR2, PAQR9, ZSWIM2, AMIGO1, ALDH6A1, ATMIN, SMPD4, ADAD2, EPHB3, PRM1, FXYD3, XAF1, UGT2B7, ACKR2, OR52N4, ESPNL, GLUL, ZPLD1, PSG3, NANOGNB, RAMP1,
GDF6, ADGRE3, DNAH2, PAX7
